Organism: Rattus norvegicus
Source: Enrichr library DrugMatrix
Set type: genes differentially expressed in rat or human cells and tissues after a compound
Resource: https://ntp.niehs.nih.gov/drugmatrix/

Up-regulated or higher (300):
Arap1, Ppcs, Sorbs1, Tmem150a, Aox1, C1qbp, Nme2, Stbd1, Nomo1, Phb2, Nupr1, Sdhd, Cox5a, Rnase4, Sparc, Mtss1, Pgk1, Stradb, Tst, Enc1, Ephx2, Rpl23, Npepl1, Fbxw5, Tspan31,
Cpb2, Apoe, Tsku, Akr1c14, Rps3a, Snrpel1, Irak1, Krcc1, Maob, Ahcy, Pgls, UGT1A6, Rps17, Nqo1, Sfpq, Slco2b1, Gls2, Yars1, Dusp3, Apoc1, Cyp7a1, Sult2a1, Ndufs2, Rsl1d1, Gamt,
Rbis, Ppfibp1, Cdv3l1, Vtn, Gsta2, Vkorc1, Atp5mc1, Pts, Pon2, Dgat2, Serpina10, Rps5, Nop10, Raly, Emc10, Ybx1, Nsdhl, Pkdcc, Nr1i2, Avpr1a, Chpt1, Macrod1, Hsd17b10, Atp5mc2, Fahd2a,
Rpl10a, Secisbp2l, Cfi, Ibsp, Reep6, Ldhal1, Ftcd, Ilk, Os9, Bckdhb, P4hb, Chmp5, Clta, Fetub, Gbe1, Ugp2, Zfp638, Ola1, Cops2, Jtb, Anapc5, Ebp, Upb1, Stard10, Uqcrh,
Slc22a18, Hnrnpm, As3mt, Csad, Rtcb, Sephs2, Perp, Selenow, Myh9, Pmpca, Slc22a1, Abat, Atp5po, Amfr, Cbs, Rpl29, Mif, Cp, Psme2, Rps8, Rps7-ps20, Fmo3, Fads1, Mtarc2, Akr1d1,
Pxmp4, Hadhb, Psma2, Fth1, Lypla1, Chdh, Atg12, Akt1, Acy1, Cyp2e1, Atp5mf, Rpl39, Cldn3, Mfsd2a, Ufsp2, Cxcl1, Hrg, Hsd17b2, Cpn1, Mgst1, Cyp4f6, Retreg1, Tgoln2, Cavin3, Kdelr2,
Rpsa, Ldha, Ybx3, Bcap31, Rida, Vdac3, Prelid1, Xylb, Rbbp7, Etfb, Pcca, Pdia3, Gck, Gabarap, Calm2, Akr7a3, Fyttd1, Tob2, Mrfap1, Timm8a1, Tpt1, Ltap1, Mdh2, Egfr, Bri3,
Emc3, Ip6k1, Scarb1, Gclm, Jade1, Rps6, Serpina3c, Smpd1, Ehd1, Rps19, Rpl10, Hmgb1, Ndufs7, Il6r, Ndufa3, Psma5, Fasn, Sqor, HSD3B, Hspa8, Pgam1, RGD1561181, Tram1, Ankrd13c, Pnp,
Furin, Tcp1, Mpst, Asgr1, Pabir1, Copz1, Psat1, Tm9sf2, Fh, Tmed9, Ptcd3, Mgat4b, Dnajc3, Churc1, Rack1, Glrx3, Dhrs3, Plcg1, Rgs2, Samm50, Ugt2b15, Pklr, Stat3, Ca5a, Acadm,
Slc25a3, Ppp1r3c, Atp5f1a, Cib2, LOC120101643, Gstm1, Gsta3, Plin3, Fmo5, Wdr13, Cfap20, Pigr, Alb, Cox7b, Mpp1, Exosc4, Hp, Timm10, Orm1, Akap17a, Cope, Eef1g, Use1, Vdac2, C3, C4bpb,
C17h6orf62-ps1, Ndufb10, Zc3h15-ps3, Sod1, Nlgn2, Psmb3, Pitrm1, Psmd2, Ran, Herpud1, Derl1, Acox1, Ephx1, Ddc, Tmem97, Dazap1, Atp5f1c, Psma6, Ndufb7, Ece1, Polr2f, Pgrmc1, Ang, Mrpl18, Glul,
Wbp1l, Acly, Slc10a1, RGD1564906, Retsat, Rnf130, Zfp354a, Psmb4, Gstt3, Col18a1, Lipc, Atp6ap2, Fam120a, Cops4, Acss2, Ndufv2, Copa, Slc25a10, Cept1, Comt, Prdx1, Mxd4, Lgals8, Sult1a1

Down-regulated or lower (300):
Mat2b, Cth, Akap4, Ndufb11, Birc2, Pah, Tmem176a, Sdf2l1, Dram2, Mrpl41, Pxmp2, Pgap6, Tubb4b, Atp6v0b, Slc22a7, St3gal6, Echs1, Itih3, Mst1, Mrpl53, Pttg1ip, C13h1orf115, Tat, Ssna1, Slc34a2,
Gk, Lamp2, Uba2, Adora3, Cnppd1, Sigmar1, RT1-Da, Prodh2, Ccl6, Cstb, Slc19a2, Mrps33, Selenof, Ppp1cc, Sar1b, C4bpa, Cyp51, Arhgap21, Gchfr, Hacl1, Plac8, Apoa5, Sec22b, Uxt, Uqcc2,
Insig2, Yipf1, Itih4, Asic3, Nnt, Igfbp3, Zfand6, Clp1, Pmvk, Ei24, Pfdn5, Spp2, Rnls, Eif5, Mrpl16, Clu, Iah1, Lamtor1, Ubl3, Cdc50a, Mtarc1, Cd74, Tmed7, Cib1, Rdh11,
Tyrobp, Lias, Mrps25, Lage3, Lcat, Kat2b, Txnip, Ttc1, Glyatl2, Slc25a30, Cxcl12, Acsl1, Pdia5, Slc40a1, Atp5f1d, Mrpl9, Helz2, Oaf, Cyp2c22, Fmo1, Fndc3a, Lrp1, Urah, Banf1, Psmb10,
C2, Otc, Stmp1, Sdhb, Tacr1, Gnmt, Pdia4, Msrb1, Serpind1, Psma4, Psma1, Mpc1, C1qa, Pemt, Mrps24, LOC679725, Ctsc, Rpl32, Rpl6, Lrpprc, Clpx, Map2k5, Stac3, Cisd3, Hhex,
Pdlim1, Clec4f, Bet1, Chka, Cyb5a, Copb2, Zfp36l1, Sult1e1, Mrps23, Plg, Gnpnat1, Prdx4, Cyp2c11, Gdi2, Agt, Gc, Decr1, Alcam, Kgd4, Selenop, Ctla2a, Mpnd, Ldhd, Serpina3n, Pon1,
Cbr4, Rarres2, Napa, Mrpl42, Abca8a, Ammecr1l, Adamts1, Carhsp1, Laptm4b, Slc27a2, Dnaja2, Trir, Cxxc5, Cyp2c6, Pfdn1, Isca2, Sccpdh, Tmem53, Ppp1ca, Fcgrt, Nrep, Tent2, Grpel1, Apcs, Cyp2a2,
Sert1, Fabp7, Cpq, Maf1, Osgin1, Rps20, Mcee, Abi1, Snw1, Dab2ip, Anapc11, Slc25a25, Grhpr, Arf4, Ppa1, Sc5d, Smad5, Marchf6, Mrps7, Mtch2, Atp5pb, Proc, Tmem147, Abhd14b, Adi1,
Ctsh, Khk, Hadh, Eif2s1, Fgb, Acaa2, Ca3, Mal2, Abcc6, Tmem256, Hprt1, Cdh1, Tspan12, Tspan3, Nipsnap1, Rnf5, Tmem205, Fkbp11, Cycs, Pkig, Smim14, Oas1k, Nsmaf, Dnase1l3, Bsg,
Csrp1, Prpsap2, Psmb9, Mat1a, Eef1b2, Washc3, Amacr, Slco1a1, Lman1, Sec11a, G6pc1, Cdc42, Canx, Cd302, LOC690768, Sdc2, Aldh3a2, SULT1C1, Depp1, Gda, Baat, Abtb2, Serpina3m, RGD1309362, Ube2b,
Sub1, Pnrc1, Nfe2l2, Cpeb4, Acadvl, Id2, Cnot8, Glod5, Ndufb8, Cdo1, Srsf5, Mrpl32, Ccdc126, Nfib, Serp1, Crem, C18h18orf32, Id3, Acsl4, Pecr, Rps10, Hspe1, Mrps5, Pck1, Cops9,
Dhrs1, Eif5b-ps1, Dpyd, Tbca, Cox19, Ubl4a, Rbp1, Tln2, Tmem14c, Lamtor2, Srd5a1, Fcna, Naxe, Rpl35a, Nap1l4, Apoa1, Dhtkd1, Kynu, Abhd8, Hmga2, Vps29, Hsd17b6, Aif1, Atp5mc3, Tm4sf4

Set: Methylparaben-1500 mg/kg in CMC-Rat-Liver-1d
